Organism: Homo sapiens
Source: Enrichr library LINCS L1000 Chem Pert Consensus Sigs
Set type: genes differentially expressed after treatment with a drug or compound
Resource: https://maayanlab.cloud/sigcom-lincs/#/Download

Up-regulated or higher (245):
AASDHPPT ABCC4 ACOT9 ADM ADO AFG2B AGR2 AIDA AIMP1 AKAP7 ALOX5 ANGPT2 ANKRD46 ARHGDIA ARHGDIB ARHGEF18 ARNT2 ATG5 BAG2 BCAP29 BMP7 BRCA1 C1QA CA9 CALD1
CAMKK2 CANT1 CASP1 CASP10 CBX1 CCDC86 CCNA2 CCNE1 CCNF CCR7 CD163 CD40 CDK1 CDKN2A CENPU CENPX CHMP6 CHSY1 CLDN1 CLEC2B COG5 COL18A1 COMMD10 COMMD8 COXFA4L2
CPA3 CPB1 CPVL CREM CRIP2 CTSO CXADR CXCL10 CXCL11 CXCL14 CXCL9 DAXX DCK DEFA6 DLD DNAJA3 DPYSL3 DUOX2 DYNLT1 E2F2 E2F5 EAF2 EEF1E1 EGLN3 EGR1
EGR2 EIF2S1 EIF5B ELP1 ENPEP EPB41L4B ETFA F2RL1 FAM3C FASTKD3 FGFR3 FKBP4 FNDC3B FTSJ1 GATM GBP1 GCG GEMIN2 GJA1 GPA33 GPC4 GPN3 GPNMB GPR37 GRK2
GRPEL1 HBB HCLS1 HHEX HIC2 HILPDA HK2 HLA-DOB HOXA10 HOXB7 HOXC6 HPF1 IARS2 IDO1 IGFBP2 ING2 INPP4A IPO5 KRT20 L1TD1 LAMP5 LCMT2 LEF1 LIPT1 LMNB1
LMO3 LRRC59 LTF LYN LYZ MAB21L2 MAD2L1 MAFB MANSC1 MAP7 MAPKAPK5 MARCKS MARCKSL1 MCOLN1 MERTK MEX3D MMD MMP10 MPZL2 MRPL39 MRPL42 NELL2 NEMP1 NFE2L3 NGRN
NLGN4X NME4 NOAZFP NUDT11 NUSAP1 ODC1 OIP5 PAK1 PAK2 PAX6 PBK PDP1 PEA15 PGAM1 PLA2G4A POLE2 POLE3 POLR2D PRAME PRC1 PRDX2 PRIM1 PRPF19 PRPF4 PRR15L
PTPRZ1 PUS3 PWP2 RAB23 RAB5C RAD23B RCN2 REG1A REG1B REG3A RHOB RIC8A RNASE1 RNF4 RNH1 S100A12 S100A8 S100A9 SCO2 SEL1L3 SELENOP SHC1 SLC35A3 SLC37A4 SLC6A8
SLC75A1 SMAP1 SOCS1 SPINK4 SPTSSA SRP72 SRP9 STUB1 STXBP6 SUB1 SYNGR2 TACC3 TBX3 TFDP1 TFF3 TFRC TGFB1 TGFBI TGFBR2 TIMM17A TIMM9 TM2D3 TMEM123 TMEM126B TMEM158
TMEM259 TNC TOP2A TPSAB1 TPSB2 TRAPPC4 TSPAN13 TUBB2A TUBB2B TXNDC9 UAP1 UBE2N UCHL5 UCP2 UPK1B UTP3 VAV3 WEE1 ZBTB18 ZNF395

Down-regulated or lower (246):
INAVA, MT1F, PLIN3, KRT23, FN1, ITM2A, SEMA3B, AMIGO2, MVP, CHI3L1, SRPX, JMJD1C, SNAP25, DNM1L, SORBS1, COL9A3, AOC3, AK1, TNNC2, PLAUR, PTX3, PIEZO2, FABP4, AQP1, FOLR1,
ACAT2, KLK5, SPP1, ARHGEF2, ASS1, KLK11, LITAF, ME3, NR1H3, PENK, SLPI, GPER1, IL6, KLK6, TOX, TNS2, LBH, ACSL3, SGCE, SOX10, PDE4DIP, COPG1, MT1X, KRT14, MPHOSPH8,
SOD2, ELF5, TM4SF1, CXCL12, TNFAIP3, OSBPL1A, ELF3, OGT, GAS6, CALML3, MT1E, CTDSPL, RTN1, ATP9A, FZD2, MYOF, PDGFRA, RPS4Y1, PAPSS2, HDLBP, CHST1, GPM6B, PEG10, EHD3, OAT,
GLA, DDIT4, SRSF5, IL6R, AGTR1, TSPAN7, LAMA2, MCTP1, DPYSL2, CD36, LSM5, MAGED2, MSLN, CD9, ID4, TARBP1, PROM1, FAXDC2, MT1G, LGALS3BP, MT2A, SNAI2, SELENBP1, TEX10, RGS1,
MT1H, TNNI2, TFPI, ALDH3B1, YBX3, CXCL1, KRT17, CFAP20, GSTP1, TF, ACSL1, GABRP, PTN, CXCL2, PTPRE, PPP1R15A, PPARG, DOK5, KLF5, GABARAPL1, PTGES, MGLL, PLEKHB1, ADAT1, CDH1,
AKR1C2, NCALD, USP9X, TLR4, MLPH, GSDME, DHRS7, KLF6, KCNN4, MT1HL1, ZNF160, CLU, EFNA1, IGFBP6, ODAM, AKR1C1, HSPA8, COL16A1, ATP5MC2, OGDHL, LCN2, PPL, AKAP9, LDOC1, RRBP1,
CRYAB, SORBS3, ADIRF, ADIPOQ, NOP53, GNAI1, THBS2, SYNM, MYLK, SLC2A3, ISG15, NDRG2, BPIFA1, FGF9, NRIP3, LPL, ACP5, SCN3A, HNMT, MAMLD1, MAP3K8, INHBA, CES1, DEFB1, OLFML2A,
ZKSCAN1, WIF1, KRT15, HERPUD1, SLC16A5, HSD11B1, AKR7A2, ZNF91, TRIM29, ZNF586, ATP6V1B1, MT1M, MAST4, PLK2, DNAJB6, BBOF1, CDKN1A, AHNAK2, DHTKD1, PABPC3, MMP7, CPM, COG7, ITGB1BP1, SCNN1A,
LAT2, PEG3, LTBP2, APOD, TACC1, MSMB, COBL, C2CD5, AZGP1, SLC7A11, SERPINB2, DNTT, F8, DRAM1, SLC16A7, CAPG, DYRK3, IRS2, CRISPLD2, PHLDA1, CCNL1, HMOX1, TNNT1, MUC16, CHRDL1,
CXCL3, RUNX1, OSBPL9, NR3C1, S100A2, TCF7, NPC1, MME, TMEM100, RBP4, PRSS21, IFITM3, JUP, PCK1, CRABP2, NPIPB3, DYNLT3, ASAP2, PLLP, TGM2, PTGS2

Gene set: Tolbutamide
